Organism: Homo sapiens
Source: Harmonizome dataset LINCS L1000 CMAP Chemical Perturbation Consensus Signatures
Set type: small molecule perturbation
Association: gene-small molecule associations by differential expression of gene following small molecule perturbation
Measurement: gene expression by L1000 assay

Increased expression (186):
ZNF768, SEMA4C, NUDCD3, ADGRG2, C1orf174, URGCP, RDH14, DPT, THAP3, ESR1, IFIT3, GUCY1A1, ZNF174, CFB, HERC6, EGOT, POLR3B, HAAO, CHST12, ZNF606, TIMM17B, PHLDA3, CPT2, ZBED1, CTCF,
ZNF148, C1R, GZMB, NDUFS6, GMPR, PSPC1, F10, GSDMD, BCL2L1, ZNF264, PHF20, TLL2, UBA7, PLEKHF1, RLN2, IFI35, TMEM121, GPR157, C11orf68, LYPD1, INTS5, CSTF1, PSMB10, OBP2A, ZNF623,
GATA1, ISLR, BABAM1, SRD5A3, HGFAC, NUP42, HOXA10, ZFP64, PSMB9, EGFL6, GSS, ORC5, GZMH, PAX2, SESN1, MRM2, ZNF329, HAPLN2, DCUN1D1, PSME1, NDE1, ELF3, BARD1, INTS6, PSME2,
MME, BRD8, TAP1, RTP4, TRMT1L, AURKAIP1, TRIM58, S100PBP, ITGA2B, UNKL, REXO4, IP6K2, FAM111A, P3H3, SKIC2, CACFD1, PLLP, GPER1, GUCY1B1, XYLT2, PAEP, PRSS22, SLC11A2, KCNK15, STK38,
SPAM1, BPIFA1, CLDN10, TLR3, MPIG6B, THG1L, PPM1H, MUL1, ANKRD40, ANP32B, CCL4, DKK4, SNRNP35, F11R, FAXDC2, CILP, MEOX1, RMI1, PF4V1, TSKS, UBE2C, IFNAR2, DUT, DUSP13B, MUC16,
CDC14B, VPS37C, CIAPIN1, UBXN6, HPN, ZMYM1, BRDT, KLHL22, HOXA11, AURKA, UROD, SIL1, KLK3, GTF3A, MAML1, PRSS23, PI4KB, F7, PSTPIP2, CDK13, CAMKK2, CXCL6, PRRG2, MEIS2, MSMB,
IL1RN, CYP7B1, PRRX2, CCN6, ANGEL2, METRN, RABGGTA, TNFAIP6, TRIM32, CDK17, ROR2, STEEP1, GFOD3P, JTB, SLC24A3, EPN3, ZNF76, OMD, PRDM10, FBLN1, SCNN1A, NDUFA3, FCGR3B, PAGE4, CCDC51,
LARS2, LARS1, NUDT1, HEMK1, LCMT2, P2RY6, C1orf216, IFITM1, ELP5, STK3, MSLN

Decreased expression (178):
RAB3GAP2, GIT2, EML4, IGFBP5, RO60, MAPRE2, HSP90AA1, MAN2A1, GLUD2, UTRN, KPNA4, USP34, KDM5B, CNTNAP1, VAMP7, FNDC3B, ARHGAP12, FLNB, SEC63, GNA13, BAALC, IKZF5, ST3GAL5, KIDINS220, APOE,
SERP1, MYO1B, PDK4, NOLC1, KRT20, EXOC5, ACLY, CANX, DNAJC10, INA, BCLAF1, NMB, SPAG9, CLCNKB, JOSD1, KCTD20, GABPA, CD164, GNG4, ITPR1, HAPLN1, TASOR2, APH1A, VPS13D, FAR2,
RAB1A, CEBPG, PTCH2, HACD3, HIPK3, HSP90B1, EZR, GJA1, RPGR, SCUBE3, SCARB2, GFPT1, SPTLC2, ZMYND11, MAP3K1, GPA33, PRNP, GRB14, MYO7A, PDE3B, DDX21, SCAPER, STX1A, MYH9, RAB5C,
DOP1B, PLIN4, GGA2, ID2, CCL14, CLIP1, CBL, PRKAG2, COL4A2, ATP1B2, TRDMT1, AKT3, AP3B1, CACNA2D1, SLC7A6, DLG1, KTN1, ASPH, RPS6KB1, TPR, AKAP13, MAP3K2, DGKD, KLF9, MTARC2,
CGGBP1, SDC2, EDEM3, ABLIM1, ATF6, ARHGAP32, CNBP, PER1, ABCA1, TPP2, ZC3H7B, LIMD1, GSN, MATR3, HEBP2, TTC3, DDX3X, CTNNA1, PIK3CA, VIM, MIR22HG, COL4A1, DHCR7, TNFAIP1, UBA6,
LSM14B, PDE8A, NACA, TLE3, ADAM10, AKAP6, GRK2, CARS1, APLP2, SPRING1, GABRB1, ZEB1, GSTM2, RTN4, DSTN, NNT, SMARCA1, PTGES3, YWHAZ, MCOLN3, IREB2, KRT75, ATRN, TRAK1, SLC7A5,
ANK2, IDE, TRAM1, KCNN3, CD44, GSTM1, CD28, SCAMP1, AP1S2, NUMB, WDR48, SH2D1A, SLC2A3, RSL24D1, ENTREP1, GPHN, SEL1L, FZD3, SERINC1, LMAN1, GPATCH8, TMOD3, ELAVL1, ANKFY1, RND2,
PRKCD, SLC4A4, KLF3

Gene list: BRD-K35324337
